Set: TRRAP
Species: Homo sapiens
Database: Harmonizome dataset LINCS L1000 CMAP CRISPR Knockout Consensus Signatures
Description: transformation/transcription domain-associated protein. This gene encodes a large multidomain protein of the phosphoinositide 3-kinase-related kinases (PIKK) family. The encoded protein is a common component of many histone acetyltransferase (HAT) complexes and plays a role in transcription and DNA repair by recruiting HAT complexes to chromatin. Deregulation of this gene may play a role in several types of cancer including glioblastoma multiforme. Alternatively spliced transcript variants encoding multiple isoforms have been observed for this gene. [provided by RefSeq, Sep 2011] (NCBI Entrez Gene Database, 8295)
Link: https://ncbi.nlm.nih.gov/gene/8295
Set type: gene perturbation
Association: gene-gene associations by differential expression of gene A following perturbation of gene B
Measurement: gene expression by L1000 assay

Increased expression (250):
ACKR3 TXNDC9 LXN IFI27 THBD FUT8 IFIT1 GPR137B UCHL1 KRT23 ID4 ENPP4 AMIGO2 PAPSS2 RASSF2 CFH PLAT PLK2 LRRC17 CADM1 CCNA2 GATM RTN2 SRGN PHACTR2
ADGRL2 PLIN2 MYC PLA2G2A SLC12A2 TIMP3 PDGFD MATN2 AMOTL2 PLEKHB1 GPX3 WLS GJA1 FABP4 CCN2 QKI RHOBTB3 SELENOP WWTR1 APOLD1 NEBL NEDD9 RRAGD GPRC5B GOLGA8H
TCTA MAF SLC2A10 TRIM22 ORAI3 ANOS1 PCK1 ARHGAP29 BEX4 SPAG16 GALC NACC2 VCL FSTL1 HNMT IFI6 C1orf54 THBS1 ADGRF5 GOLGA8A CPVL MIR22HG SPATA20 MGST2 AREG
TOR1A ARMCX1 ADGRL4 NUCB2 LY96 TSNAX FBN2 DST AOX1 SULT1C2 ADAMTS1 NUAK1 HSPB8 ERLIN2 NR4A2 SLC46A3 DMAC2L PRKACB COX17 ARMCX2 TSPAN12 FOSB PDGFC BHLHE41 SLC4A4
CD36 SEC14L1 AQP1 DYNLL1 UGCG PTPRD CEP15 BBX CTBS PTPRN2 ABAT GBE1 INPP4B MX1 RNASE1 NRCAM HBEGF IFI44L GPC4 TFPI2 PRSS23 FAM107A RXYLT1 MRPS33 ISG15
P3H2 EXT1 QSOX1 SLC16A4 GSTZ1 PFKFB3 DKK3 SLC25A46 EDNRB NOVA1 ABCA8 ALAS1 BDH2 DUSP5 KIF1A PHLDA1 GTF2H5 RPS27L UNC50 PTGER4 SMAD3 RGL1 CCDC90B PTGIS CXCL14
SLC67A1 CLIC5 LYPD1 RIN2 OLFML2A EPB41L3 IFI44 STX3 TCEAL2 ACTR10 GLRX COL9A2 MANSC1 KCNJ2 LRRC8D IL13RA2 LIMK2 BMP7 WASHC3 AGA PLCB4 TIMM9 MT1X BEX1 EPHA2
SP110 ZFAND6 GBA1LP COMMD8 LOXL2 TST ANXA3 CLU C1GALT1C1 RCAN2 STON1 MPDZ MFSD1 TYRP1 ENPP1 PPIC ABCA1 FGFR1 GABARAPL1 CLEC2B TMEM127 KRT20 EFNB2 GPNMB SEMA3C
GNG11 DACH1 DHX40 LOC283683 TSPAN4 IL6 GSPT2 TRIM8 GPX2 KCNJ16 TNS3 NOX4 TCEAL1 MAGEH1 NSL1 EVI2A CRYAB VCAM1 NFU1 SEMA6A SPARC FUCA1 SYNM CYB5R1 PRL
ZIC1 SNAPC1 TMBIM4 PRKAR1A KLF9 MCCC1 CREBL2 TGFB2 FRY MT1M NFAT5 PLOD2 TSPAN6 LEPROT COX7B MINPP1 ATP6V1D NFASC RNF13 SLC25A14 NME7 SEC16A IFT27 MID1 APPBP2

Decreased expression (246):
KIF20A, H1-10, PLK1, PYCR1, UBE2S, POU2AF1, YBX3, SERPINA1, MYBL1, GAL, IGFBP2, CD3D, NUSAP1, TPX2, CYCS, DBF4, ZFP36L2, CD79A, IFI30, HLA-DQA1, ODC1, MZB1, CRIP1, JCHAIN, RPL10,
KLF6, FLNA, JPT1, MSX1, LTF, GLUL, SIAH2, GNLY, RAB25, PRC1, KLRK1, PCOLCE, PBK, CD8A, LEF1, GABRP, NOLC1, POLE2, COL6A2, AHNAK, CDC20, EZH2, CHPT1, APOA2, CD27,
TCL1A, HSPB1, TBC1D31, TUBB2A, PIMREG, CCL5, SRM, TRIM28, UBE2C, HMGB3, AFP, IL2RG, CD3E, RPL14, NVL, P2RX5, PHB2, EPCAM, CHKB, OSBPL3, CROCCP2, PCBP1, LCK, FUS, XBP1,
DSP, MKI67, PAX5, OAZ1, WDR74, MAGEA3, PITX1, GZMK, LMNB1, PROM1, FGG, SIRT3, YWHAQ, SRSF7, H1-0, EMILIN1, SRD5A1, GNB2, MEX3D, MLLT11, CRABP2, GZMA, RRS1, DNTT, ANPEP,
GSTP1, VCAN, S100A10, CA12, PRMT5, EIF5, BAZ1A, ELF3, CDCA3, PLAAT4, CBR3, ANKS1B, S100A14, HOXC6, NIP7, CD19, DNAJC2, SLC25A6, KRT19, DDIT4, TMPO, CDH1, MYCN, CCL19, GABPB1,
AKAP8L, GLRX5, CD2, HOXB6, RAP2C, FKBP11, TPSAB1, LMNB2, ATAD2, IMPDH2, GREB1, RPIA, RBM38, NELL2, DCK, ZNF107, ALDH1A2, CENPF, C3, HAND2-AS1, MAGEA1, GARS1, CD9, KIF23, ARHGDIA,
MMP9, TXNL4B, AHSG, CLEC11A, TDP1, PDSS1, PLP2, DDX39A, FGB, APOB, NOP16, GGCT, RPS5, PRF1, PGGHG, NEK2, PRMT1, CD99, DIAPH1, GANAB, ENO2, MAGEB2, NPIPA1, CHN1, POLR1E,
ENO1, BOP1, ARRB2, JADE2, SNHG3, DCLRE1C, SMCHD1, KDM7A, KIF18A, CENPE, SNRPA, EIF3B, SPC25, CXCR4, NRGN, IL32, CDT1, IL7R, COLGALT1, STMN1, HDGF, UBE2G2, RCOR1, CDCA4, RPP38,
CAD, SLC6A15, NCAPD2, CCNF, MYD88, CKS2, YBX1, POLR3G, SPR, PKD1P1, PFKP, PUS1, ADK, RHOH, EXO1, BORA, ZNF207, EIF4A3, ARHGAP11A, MMP7, PPP4R3A, PTGES3, ESPL1, ASPM, AEBP1,
GZMH, U2AF1, TYMP, GPI, RASGRP1, CLDN7, FBL, ECT2, CXCL13, NKG7, SLC16A1, PKP3, FOXM1, PAPSS1, SNRPB, UCK2, RSRP1, BLNK, SLC1A4, KIF15, PRPF19
